Organism: Homo sapiens
Source: Enrichr library LINCS L1000 Chem Pert
Set type: genes differentially expressed after treatment with a drug or compound
Resource: https://clue.io/

Up-regulated or higher (44):
AP3D1, APEH, ARHGEF10, BBS4, BRD3OS, CAPN6, CASKIN2, CD86, CLN3, COL4A3, CYP2E1, DKK3, EGF, EIF4E, GABRA6, GAS2, GATA3, GHR, GNAI2, GOSR1, GPHN, GPR65, GPRASP3, HACD3, HLF,
HLTF, HNF4G, ISYNA1, ITGB1, MAGEB2, MAVS, MRPS2, MYO1F, NRIP3, PAH, PCLAF, PCMT1, PRG4, PSMA7, R3HDM4, SORBS1, TMEM258, TSR3, ZNF10

Down-regulated or lower (103):
- AKAP17A (A-kinase anchoring protein 17A)
- BRCA2 (BRCA2 DNA repair associated)
- INPP1 (inositol polyphosphate-1-phosphatase)
- TMEM230 (transmembrane protein 230)
- CREBBP (CREB binding lysine acetyltransferase)
- PIN1 (peptidylprolyl cis/trans isomerase, NIMA-interacting 1)
- FZR1 (fizzy and cell division cycle 20 related 1)
- CEMIP2 (cell migration inducing hyaluronidase 2)
- PLXNA1 (plexin A1)
- RFX1 (regulatory factor X1)
- RGS5 (regulator of G protein signaling 5)
- RAB27A (RAB27A, member RAS oncogene family)
- DCP1A (decapping mRNA 1A)
- SGCB (sarcoglycan beta)
- CD58 (CD58 molecule)
- CPSF1 (cleavage and polyadenylation specific factor 1)
- DAPK3 (death associated protein kinase 3)
- CCDC40 (coiled-coil domain 40 molecular ruler complex subunit)
- ACAT2 (acetyl-CoA acetyltransferase 2)
- GABRR2 (gamma-aminobutyric acid type A receptor subunit rho2)
- CREBZF (CREB/ATF bZIP transcription factor)
- MTFR1 (mitochondrial fission regulator 1)
- COPS7B (COP9 signalosome subunit 7B)
- ADM (adrenomedullin)
- RRN3 (RNA polymerase I transcription factor RRN3)
- APPBP2 (amyloid beta precursor protein binding protein 2)
- BCL6 (BCL6 transcription repressor)
- ITGA2B (integrin subunit alpha 2b)
- APOE (apolipoprotein E)
- LHCGR (luteinizing hormone/choriogonadotropin receptor)
- DAPK2 (death associated protein kinase 2)
- EID1 (EP300 interacting inhibitor of differentiation 1)
- USP7 (ubiquitin specific peptidase 7)
- CD7 (CD7 molecule)
- PTPN21 (protein tyrosine phosphatase non-receptor type 21)
- LOC100508797
- ZDHHC6 (zDHHC palmitoyltransferase 6)
- SMARCA4 (SWI/SNF related BAF chromatin remodeling complex subunit ATPase 4)
- METRN (meteorin, glial cell differentiation regulator)
- CLDN18 (claudin 18)
- PRAF2 (PRA1 domain family member 2)
- BIRC3 (baculoviral IAP repeat containing 3)
- ATF5 (activating transcription factor 5)
- ABHD11 (abhydrolase domain containing 11)
- ATP2B1 (ATPase plasma membrane Ca2+ transporting 1)
- ATF7IP (activating transcription factor 7 interacting protein)
- KANSL2 (KAT8 regulatory NSL complex subunit 2)
- CISD1 (CDGSH iron sulfur domain 1)
- DUSP3 (dual specificity phosphatase 3)
- OPLAH (5-oxoprolinase, ATP-hydrolysing)
- APMAP (adipocyte plasma membrane associated protein)
- TM4SF1 (transmembrane 4 L six family member 1)
- MTCL1 (microtubule crosslinking factor 1)
- MAPKAPK5 (MAPK activated protein kinase 5)
- AZGP1 (alpha-2-glycoprotein 1, zinc-binding)
- POLE2 (DNA polymerase epsilon 2, accessory subunit)
- ABCC6 (ATP binding cassette subfamily C member 6)
- CLCN7 (Cl-/H+ antiporter 7)
- GAR1 (GAR1 ribonucleoprotein)
- ITCH (itchy E3 ubiquitin protein ligase)
- PTGER3 (prostaglandin E receptor 3)
- MRPS16 (mitochondrial ribosomal protein S16)
- LSR (lipolysis stimulated lipoprotein receptor)
- FAM131B (family with sequence similarity 131 member B)
- CREB3L1 (cAMP responsive element binding protein 3 like 1)
- DSG2 (desmoglein 2)
- KCNJ16 (potassium inwardly rectifying channel subfamily J member 16)
- TRAM2 (translocation associated membrane protein 2)
- ABR (ABR activator of RhoGEF and GTPase)
- CENPE (centromere protein E)
- RPL18 (ribosomal protein L18)
- ENPP1 (ectonucleotide pyrophosphatase/phosphodiesterase 1)
- GART (phosphoribosylglycinamide formyltransferase, phosphoribosylglycinamide synthetase, phosphoribosylaminoimidazole synthetase)
- ASH1L (ASH1 like histone lysine methyltransferase)
- COPS8 (COP9 signalosome subunit 8)
- CD164 (CD164 molecule)
- NUP188 (nucleoporin 188)
- AHCYL2 (adenosylhomocysteinase like 2)
- ZNF813 (zinc finger protein 813)
- CROCCP3 (CROCC pseudogene 3)
- APOC4 (apolipoprotein C4)
- CHEK1 (checkpoint kinase 1)
- CACNB2 (calcium voltage-gated channel auxiliary subunit beta 2)
- BOLA1 (bolA family member 1)
- HLA-DRA (major histocompatibility complex, class II, DR alpha)
- FERMT2 (FERM domain containing kindlin 2)
- ST7 (suppression of tumorigenicity 7)
- CDC14B (cell division cycle 14B)
- OXA1L (OXA1L mitochondrial inner membrane insertase)
- CDK13 (cyclin dependent kinase 13)
- PPP2R5D (protein phosphatase 2 regulatory subunit B'delta)
- DYRK1B (dual specificity tyrosine phosphorylation regulated kinase 1B)
- KRT84 (keratin 84)
- DCPS (decapping enzyme, scavenger)
- APOD (apolipoprotein D)
- ADCY9 (adenylate cyclase 9)
- DCAF15 (DDB1 and CUL4 associated factor 15)
- BACE2 (beta-secretase 2)
- IFI44L (interferon induced protein 44 like)
- F9 (coagulation factor IX)
- TADA3 (transcriptional adaptor 3)
- CASKIN2 (CASK interacting protein 2)
- CDC42BPA (CDC42 binding protein kinase alpha)

Set: CPC008 A375 24H-ncgc00238536-01-10.0
